Gene set: Balsalazide (sodium hydrate)_MIA PaCa-2
Species: Homo sapiens
Database: Harmonizome dataset Tahoe Therapeutics Tahoe 100M Perturbation Atlas
Description: Balsalazide (sodium hydrate) perturbation in MIA PaCa-2 cell line (Tahoe Therapeutics)
Set type: drug perturbation
Association: gene-drug perturbation associations by differential expression of gene following drug perturbation
Measurement: gene expression by RNA-seq

Increased expression (100):
- POTEF (POTE ankyrin domain family member F)
- DST (dystonin)
- GPRC5A (G protein-coupled receptor class C group 5 member A)
- GBE1 (1,4-alpha-glucan branching enzyme 1)
- ENO1 (enolase 1)
- ESYT2 (extended synaptotagmin 2)
- BNIP3L (BCL2 interacting protein 3 like)
- SEMA3A (semaphorin 3A)
- ENO2 (enolase 2)
- PTMA (prothymosin alpha)
- FTH1 (ferritin heavy chain 1)
- TXNIP (thioredoxin interacting protein)
- SERPINA3 (serpin family A member 3)
- RPS12 (ribosomal protein S12)
- PRELID2 (PRELI domain containing 2)
- P4HB (prolyl 4-hydroxylase subunit beta)
- CADM2 (cell adhesion molecule 2)
- SLK (STE20 like kinase)
- SMG1 (SMG1 nonsense mediated mRNA decay associated PI3K related kinase)
- PCBP2 (poly(rC) binding protein 2)
- P4HA1 (prolyl 4-hydroxylase subunit alpha 1)
- PIAS2 (protein inhibitor of activated STAT 2)
- CSMD3 (CUB and Sushi multiple domains 3)
- VEGFA (vascular endothelial growth factor A)
- PCDH1 (protocadherin 1)
- PLIN2 (perilipin 2)
- DPYD (dihydropyrimidine dehydrogenase)
- NFAT5 (nuclear factor of activated T cells 5)
- HSP90AB1 (heat shock protein 90 alpha family class B member 1)
- PKM (pyruvate kinase M1/2)
- FMNL2 (formin like 2)
- IL1RAPL1 (interleukin 1 receptor accessory protein like 1)
- EEF2 (eukaryotic translation elongation factor 2)
- TPM3 (tropomyosin 3)
- TANC2 (tetratricopeptide repeat, ankyrin repeat and coiled-coil containing 2)
- SRRM2 (serine/arginine repetitive matrix 2)
- YEATS2 (YEATS domain containing 2)
- ADAM10 (ADAM metallopeptidase domain 10)
- CAPRIN2 (caprin family member 2)
- DDX41 (DEAD-box helicase 41)
- MYOF (myoferlin)
- PFKFB4 (6-phosphofructo-2-kinase/fructose-2,6-biphosphatase 4)
- TIMP2 (TIMP metallopeptidase inhibitor 2)
- UBC (ubiquitin C)
- GYS1 (glycogen synthase 1)
- HLA-A (major histocompatibility complex, class I, A)
- SDK1 (sidekick cell adhesion molecule 1)
- RAD51B (RAD51 paralog B)
- EIF2AK2 (eukaryotic translation initiation factor 2 alpha kinase 2)
- IMMP2L (inner mitochondrial membrane peptidase subunit 2)
- GNPDA1 (glucosamine-6-phosphate deaminase 1)
- RHOA (ras homolog family member A)
- DNER (delta/notch like EGF repeat containing)
- MBNL2 (muscleblind like splicing regulator 2)
- PTPRF (protein tyrosine phosphatase receptor type F)
- RNF213 (ring finger protein 213)
- TMSB4X (thymosin beta 4 X-linked)
- TSC22D1 (TSC22 domain family member 1)
- BHLHE40 (basic helix-loop-helix family member e40)
- TPI1 (triosephosphate isomerase 1)
- OGT (O-linked N-acetylglucosamine (GlcNAc) transferase)
- KDM2A (lysine demethylase 2A)
- AKAP9 (A-kinase anchoring protein 9)
- FNIP1 (folliculin interacting protein 1)
- ZNF292 (zinc finger protein 292)
- EEF1A1 (eukaryotic translation elongation factor 1 alpha 1)
- MSN (moesin)
- SNX3 (sorting nexin 3)
- HILPDA (hypoxia inducible lipid droplet associated)
- F2R (coagulation factor II thrombin receptor)
- NFKBIA (NFKB inhibitor alpha)
- PLOD1 (procollagen-lysine,2-oxoglutarate 5-dioxygenase 1)
- HNRNPU (heterogeneous nuclear ribonucleoprotein U)
- ZNF148 (zinc finger protein 148)
- TPRG1 (tumor protein p63 regulated 1)
- RPL3 (ribosomal protein L3)
- NDRG1 (N-myc downstream regulated 1)
- KCNMA1 (potassium calcium-activated channel subfamily M alpha 1)
- HELZ (helicase with zinc finger)
- EFNA5 (ephrin A5)
- SET (SET nuclear proto-oncogene)
- XPO1 (exportin 1)
- CDK19 (cyclin dependent kinase 19)
- GOLGA4 (golgin A4)
- FAM162A (family with sequence similarity 162 member A)
- SLCO4A1 (solute carrier organic anion transporter family member 4A1)
- B2M (beta-2-microglobulin)
- RBPJ (recombination signal binding protein for immunoglobulin kappa J region)
- FHIP1A (FHF complex subunit HOOK interacting protein 1A)
- YWHAG (tyrosine 3-monooxygenase/tryptophan 5-monooxygenase activation protein gamma)
- VPS35 (VPS35 retromer complex component)
- CEP250 (centrosomal protein 250)
- DOCK11 (dedicator of cytokinesis 11)
- PHC3 (polyhomeotic homolog 3)
- ERO1A (endoplasmic reticulum oxidoreductase 1 alpha)
- TNIP1 (TNFAIP3 interacting protein 1)
- WASF2 (WASP family member 2)
- ADAR (adenosine deaminase RNA specific)
- RPL37A (ribosomal protein L37a)
- DNAJC5 (DnaJ heat shock protein family (Hsp40) member C5)

Decreased expression (100):
GAPDH, TXNRD1, HSPA5, TM4SF1, SMURF2, VIM, ACTG1, ASAP1, ZBTB38, SERPINB9, PHLDB2, AHNAK, TFPI, TMSB10, LOC112694756, RABGEF1, TPT1, USP34, RGS4, KPNA4, TMEM41B, RIGI, JMJD1C, HNRNPA2B1, CMIP,
ZEB1, ITGB1, EGR1, WARS1, DDX5, ASAP2, SRGN, SCD, STAT1, ARHGAP5, TOP1, YBX3, SLC4A7, FBXO11, EMP1, IGF2BP3, CAPN2, RAI1, CENPF, ARHGAP29, SP100, MT1X, PLSCR1, RPS6KA3, MT2A,
TSC22D2, NEK10, RTN4, SLC38A2, ZFAND3, SGMS2, KLF6, SPRED2, RPL35A, ARL6IP1, B4GALT5, SRGAP1, BICD1, HPCAL1, CD44, EIF1, SPRY4, RAPGEF6, ERCC1, NCEH1, BIRC2, ARF1, GCLM, OSMR, HOMER1,
KIF14, RASAL2, GNB1, S100A10, INTS6, RAD21, PSD3, MKI67, AP3B1, PSME4, ADARB1, WWTR1, ZC3HAV1, MAP3K14, BCAR3, SLC38A1, IFIH1, ZMYND8, WDR26, ETS1, PPP1R10, SLC7A1, PYGB, ECT2, NFE2L2
